# Pink1 KO mouse GSE60413 sample 2277

Organism: Mus musculus
Source: Enrichr library Gene Perturbations from GEO
Set type: genes differentially expressed after knockdown, knockout, mutation or overexpression of the named gene
Resource: http://www.ncbi.nlm.nih.gov/geo/

Up-regulated or higher (273):
Snhg1, Nupr1, Cks1b, Tex10, Akap12, Wasf1, Rnase2a, Zfp810, Snx32, Gvin1, Mbip, Pabir2, Zfp518a, Reno1, Xlr4c, Col27a1, Thy1, Bhlhb9, Plekhf1, Klf10, Dancr, A930002I21Rik, Cyp2d12, Dusp1, Ccl6,
Cish, Nat8f5, Poli, Onecut1, Osgin1, Hes1, Mcpt8, Mex3b, Zfp748, Myc, H2-Ab1, Asns, Cib3, Mcm4, Ect2, Zmat3, Cdc6, Pdgfrb, Cyp2c55, Irgm2, Arrdc3, Pacrgl, Nuak2, Tuba1b, Dnmt1,
Ovgp1, Mki67, Fam111a, Lpxn, Zbtb1, H2-Q2, Casp2, H19, Hao2, Xlr3b, Ear3, Lxn, Tgtp1, Cep152, Slfnlnc, Cntln, Foxa2, Ubtd2, Tspyl4, Tyw3, Gm2897, Tubb5, Myb, Gzma, Usp18,
Irag2, Tipin, Ctnnbl1, Tbc1d10c, Rpl17, Atad5, Yars1, D14Ertd24e, D17H6S56E-5, Haus5, Klhl23, Fubp3, Fem1c, 1110006E14RIK, Gimap9, Cyp39a1, Crygn, Gm10482, Scd2, Fhip2b, Lratd1, Gbp2b, D230044B12Rik, Ppbp, Afp,
Itm2a, Cdan1, Tspan6, Foxq1, Zfp626, Tmod4, Primpol, B4galt1, Gpx7, Ncapg2, Abitram, Serpina4-ps1, Gsta1, Cdca5, Kif22, Shfl, Nat8, Sash3, Cd207, 2410002F23Rik, Gramd4, Acot3, Pgm1, Psat1, Sema4c,
H2ax, Cdh1, Trgv3, Clec7a, Mcm7, Sh2d1a, Gata3, Unkl, Cep131, Col3a1, 5830407E08Rik, Birc5, Egr1, Ube2t, Fgf18, Serpine2, Zc3hav1l, Tnnt1, Galnt12, 2810021J22Rik, Anxa13, Zfc3h1, Adamts20, Mtmr11, Ccnb2,
Socs2, Frmd4a, Dnai1, AI956758, LOC100503888, Esm1, Bex1, Snord89, Gm10804, C730027H18Rik, Zfp61, Tdp2, Memo1, Samd9l, Orc6, Rasa2, AU020206, Igf1it, Pou2af1, Lonrf1, Gsta2, Zfp324, LOC100504949, Cd300lb, Ankrd16,
Zranb2, Id2, Stil, Tnfrsf13c, Ttk, Calml4, Gbp10, Gm3373, Zfp472, Iqcb1, Sparcl1, AA407881, Acot10, Nup37, Blnk, 4833423F13Rik, Kdm3a, Id3, Pycr2, Hsd3b4, Sertad4, 2310065H11Rik, Morc2a, Spats2, Cenph,
Gdpgp1, Id1, Rap1gap2, BB212172, Gria3, Tab3, Serpina12, Acot9, Dpt, Bank1, Magohb, Shcbp1, Trav9d-3, Snhg17, Cdc20, Nbdy, Zfyve16, D630039A03Rik, Ccp110, Speer4a2, Casp8ap2, AI504432, 5930436O19Rik, Ccnb1ip1, Zfp867,
Angptl8, Zfp280c, Nemp2, Selenom, Rfx5, Exosc8, Ifi47, Fabp7, Ankrd37, Snord47, Stmn1, Nebl, Dact1, AI467606, 2310058N22Rik, F3, Cd3d, Cyp4a14, Lpl, Tuft1, Ear2, Ada, H2-T11-ps, Tff3, Mthfd1l,
LOC106740, Plac8, Ajuba, LOC100505088, Rpl12, Taf5, Wdhd1, Zfp654, Gadd45a, Mir17hg, Cbfb, Tceanc, BC023105, Nrep, Rnf186, Sowahb, H2bc27, Cdk1, Ift70a1, Cd3g, Eno1, Lum, Foxa1

Down-regulated or lower (327):
1200016E24RIK, 130004C03, 1810055G02Rik, 2210418O10Rik, 2310008B10Rik, 2700079J08Rik, 2900057H02Rik, 2900064B18Rik, 3930401B19Rik, 5330406M23Rik, 5530402H23Rik, 5730406G12Rik, 5730411F24Rik, 5730507C01Rik, 5830400J07Rik, 6030400A10Rik, 6030422H21Rik, 6330407A03Rik, 6330582A15Rik, 9030419F21Rik, 9230104K21Rik, 9530029O12Rik, 9530067D14Rik, 9530086O07Rik, 9630009C16,
9630019E01Rik, A030007N12Rik, A130012E19Rik, A130019P10Rik, A1cf, A930004J17Rik, A930033H14Rik, AA409587, Abca1, Abca6, Abhd15, Abhd3, Actb, Ago2, AI314180, AI317395, AI428301, AI842136, Prg3, Ak3, Alas1, Aldh4a1, Aldh7a1, Alkbh8, Ang,
Angptl4, Anpep, Arrdc2, Asgr2, Ass1, Tat, Atosa, Atp11c, Atp6v0a1, Atxn1, Azin1, B430203I24Rik, B930025B16Rik, B930096F20RIK, Banp, BB045044, BB166591, BC018473, Bcl6, Bend7, C030026M15Rik, C1qa, C76533, Ccdc25, Ccl27al,
Ccl27b, Ccn2, Cd14, Cd209g, Cd300lg, Cebpb, Cebpd, Clec4n, Cln8, Cmip, Cnih3, Cpeb2, Cpox, Creld2, Ctcflos, Cxcl1, Cxcl13, Cxcl14, Cpn1, Cyp17a1, Cyp21a1, Cyp2d13, Cyp2d34, Cyp7a1, D030002E05Rik,
D030041H20RIK, D030063E12, D10Ertd638e, D230019N24Rik, D830025C05Rik, D930050J11, Dbt, Ddah1, Ddit4, Decr2, Dennd5b, Deptor, Derl3, Dhcr24, Dhdh, Dhtkd1, Dio1, Dnajb1, Ece1, Ehmt2, Eif4ebp2, Eif4g1, Epas1, Epb41, Errfi1,
Etnk2, Fam13a, Fbxo31, Fcho2, Fgl1, Flnb, Fmn2, Fto, G6pc1, Gadd45g, Rgs16, Gfra1, Ggcx, Ghdc, Gjb1, Gm10501, Gm15666, GM19512, GM20309, Gm2590, Gm3579, Gm4274, Gm4354, Gm8801, Gnat1,
Got1, Gpcpd1, Gprin3, Gsdmcl2, H2-Q8, H3c14, Hbb-b2, Hdlbp, Hectd1, Hectd2os, Herpud1, Hgd, Hsbp1l1, Hsp90b1, Hspa1a, Hspa1b, Hspb8, Htr1d, Hyal1, Hyou1, Ido2, Igfbp1, Igfbp3, Il6ra, Iqgap2,
Irs2, Isyna1, Kcnk5, Klf15, Kyat3, Lcn2, Lgals4, Lipg, LOC100045796, LOC100503146, LOC100504128, LOC100504898, LOC102639841, LOC74457, Lpgat1, Lpin1, Lpin2, Lrg1, Lrp5, Mafb, Marco, Mfsd2a, Mgll, Mia2, Mical2,
Mmp14, Mmp19, Mocs1, Mpzl2, Mt1, Mt2, Mtss1, Mup10, Mup3, Nat8f2, Ndst1, Neb, Nfic, Nfkbia, Nnmt, Noct, Noxred1, Nrg4, Orm2, Orm3, P4ha1, Pafah2, Pank3, Pck1, Pcx,
Pdk2, Pdp2, Pdpr, Per1, Per2, Pex11a, Pfkfb3, Pim3, Pink1, Pira1, Pknox1, Plscr2, Pom121l2, Pop4, Ppara, Ppargc1a, Ppp1r3g, Pptc7, Prdx6, Prg4, Prkaa2, Prkce, Prox1, Prss53, Prtn3,
Pvalb, Rab5b, Raet1a, Rasgef1b, Rbmxl2, Ren1, Rhobtb1, Rnf125, Rnf169, Saa1, Saa2, Saa4, Sbk1, Sec24a, Sel1l, Serpina1d, Serpina3k, Sertad2, Shb, Shc1, Shpk, Siglece, Slc13a5, Slc16a2, Slc23a1,
Slc25a15, Slc25a23, Slc25a32, Slc25a44, Slc26a1, Slc29a1, Slc37a4, Slc39a14, Slc60a2-ps1, Slc7a2, Slc8a1, Smpd3, Snhg3, Sod3, Spata2l, Spr, St3gal5, Stat2, Steap4, Susd4, Tango2, Tcim, Tctn2, Tent5c, Tff1,
Them4, Them6, Thoc2, Timd4, Tkfc, Tmc5, Tmem120a, Tmtc2, Tnfrsf1b, Tob2, Trp53inp2, Tsc22d3, Tshz1, Ttc39a, Ulk1, Usp2, Vgll4, Vmn1r44, Wfdc2, Wif1, Xpnpep3, Zbtb20, Zfp146, Zfp276, Zfp281,
Zfp652, Zfpm1

Study: GSE60413
